28d TMD
Rattus norvegicus, Enrichr library TG GATES 2020

Set type: genes differentially expressed in rat or human cells and tissues after a compound
Resource: https://toxico.nibiohn.go.jp/english/

Genes (635):
2610008E11Rikl, Abcb1a, Abcc3, Abcc6, Abcc8, Abcg2, Abhd2, Abtb3, Acadm, Ackr4, Acmsd, Aco2, Acot7, Acot9, Acp3, Acsl3, Acyp1, Adam11, Adar, Adck5, Adgrf5, Adh4, Adss1, Aebp2, Aen,
Afg3l2, Agmo, Agtr1a, Ahctf1, Ahsa1, Aif1, Aig1, Aimp2, AK3L2-PS, Akap17a, Akr1c1, Akr7a3, Albfm1, Aldh1a1, Aldh1a7, Aldoa, Alpl, Ampd2, Ankrd37, Anpep, Anxa2, Anxa5, Anxa7, Apoa4, Apol7a,
Apol9a, APOO-PS, App, Aqp11, Aqp7, Por, Arfrp1, Arhgap35, Arhgef28, Arl11, Arl4d, Arsb, Asb5, Asl, Asns, Atad3a, Atf2, Atosa, Atp13a5, Atp1b1, Atp2b2, Atp6v0a1, Atp6v0e2, Atrx, Atxn1l,
Atxn7l1, Atxn7l3b, Bace2, Bckdk, Bcl2l11, Bcl6, Bdh1, Bhlhe40, Bmf, Bmp4, Bola3, Brcc3, Bud23, C1h6orf120, C1qbp, C1S1, C20h6orf136, Ca14, Ca2, Ca3, Cacybp, Cadps2, Calr3, Cant1, Cask,
Ccdc28a, Ccdc66, Ccdc80, Ccnd1, Cct5, Cct7, Cd14, Cd163, Cd47, Cebpz, Celf2, Cep152, Ces1c, Chek1, Chmp1b, Chpt1, Cirbp, Cisd2, Cisd3, Cish, Cited2, Cldn10, Cldn25, Clec14a, Cmpk2,
Cmtm6, Cmya5, Cndp2, Col4a5, Commd1, Comtd1, Cops7a, Cpq, Cpt1a, Crebl2, Crebrf, Crebzf, Crot, Cry1, Cryl1, Crym, Csad, Csgalnact1, Csrp1, Csrp2, Cstf2t, Ctdsp1, Ctps2, Cxcl12, Cxxc1,
Cyfip2, Cyp1a1, Cyp2t1, Cyp4a1, Cyp4f6, Cyp51, Cystm1, Dab1, Dab2, Ddc, Ddx42, Ddx60, Degs1, Deptor, Desi1, Dhdds, Dipk2a, Dlgap1, Dlgap5, Dnaja1, Dnajb1, Dnph1, Dolk, Dtwd2, Dusp6,
Dyrk2, Echdc1, Efna5, Eid1, Eid2, Eif1-ps3, Elk4, Eloc, Elovl5, Enc1, Epcam, Epha3, Ephx1, Epm2aip1, Eppk1, Eps8l2, Esm1, Ethe1, Exosc3, Extl1, Ezh2, Fabp7, Fads1, Fahd1, Fam149a,
Fam76b, Farp2, Fastkd2, Fbxo27, Fcgr1a, Fcna, Fem1b, Fer1l5, Fitm2, Fkbp11, Fkbp2, Flad1, Fmo5, Fnbp4, Fndc3a, Foxa1, Fxr1, Gadd45a, Gars1, Gas5, Gatm, Gbp7, Gck, Gclc, Gde1,
Gfra3, Glt1d1, Glyctk, GM20498, Gmfb, Gosr2, Gpat4, Gpcpd1, Gpd1l, Gpr108, Gpx2, Greb1l, Gria3, Grpel2, Gss, Gsta3, Gstm3, Gstt1, Gstt3, Gtf3a, Gulo, Gyg1, H1f0, H2-q7-ps1, Hamp,
Hcst, Hdac2, Hdhd3, Heatr3, Helz2, Hhex, Hipk3, Hlcs, Hmg20a, Hmgcr, Hmgcs1, Hnrnpa2b1, Hnrnpd, Homer1, Hprt1, Hsd3b7, Hsf2, Hsp90ab1, Hspb6, Hspb8, Hsph1, Htatip2, Htra1, Hycc2, Icoslg,
Ide, Idi1, Ifi44, Ifi44l, Igfals, Igfbp2, Igfbp3, Igg-2a, Igll2, Igtp, Il1b, Il7, Immt, Impdh2, INF2Q, Ing1, Inhba, Inhbc, Inhbe, Inpp5e, Ipo4, Ipo5, Ipp, Irf9, Isg15,
Isg20, Islr, Itgav, Itih1, Josd2, Jrk, Jun, Kcnk5, Kdr, Kgd4, Klf15, Krt87, Kxd1, Kynu, Lama5, Lcn2, Lect2, Lgals3, Lgsn, LILRB4A, Lin37, Lipc, LOC100366216, LOC100909491, LOC100910558,
LOC100911506, LOC100911946, LOC100912031, LOC100912167, LOC100912606, LOC102546432, LOC102547113, LOC102549203, LOC102554026, LOC102554630, LOC102554796, LOC501038, Lox, Lpar6, Lrp2, Lrpprc, Lrrc59, Mab21l3, Maf1, Mapk9, Mbnl3, Mcrip2, Mdm2, Me1, Mettl22,
Mgat4b, Mgst2, Mims1, Mims2, Miox, Mlec, Mllt10, Mnd1, Morc4, Mpeg1, Mrpl12, Mrpl21, Mrpl24, Mrpl38, Mrpl51, Mrpl55, Mrps35, Mrto4, Ms4a6a, Msi2, Msmo1, Mterf3, Mtmr7, Mtrr, Mup4l1,
Mvb12a, Mx2, Mybl1, Myo10, Naa10, Naa16, Nabp1, NAT8F6, Nectin1, Nectin2, Nim1k, Nipal2, Nme3, Nmrk1, Nol3, Nox4, Npas2, Nphp1, Nr3c1, Nrep, Nrg1, Nsdhl, Nsun2, NUDT10, Nupr1,
Obp3, Olr59, Onecut1, Otud7b, P4ha1, Pabpc4, Pacrgl, Pank3, Panx1, Paqr9, Parp14, Parp9, Pcsk9, Pdcl3, Pde5a, Pdgfrb, Pdk1, Pds5b, Pdzph1, Pex11a, Pex3, Pgp, Pgrmc2, Phf20l1, Phgdh,
Phldb2, Pigc, Pigm, Pik3c2g, Pla2g12a, Pla2g4a, Plbd1, Pld4, Plekhb1, Plin3, Plpp3, Plpp6, Pmm1, Pnisr, Polr3g, Poteml2, Ppm1b, Prc1, Prcp, Prdx6-ps2, Prkaca, Prkcz, Prmt7, Prnp, Prss32,
Prss36, PRSS43, Psat1, Pten, Ptgfr, Ptgis, Ptprd, Pxmp2, R3hdm2, Rab11a, Rab34, Rabep1, Ranbp6, Rangrf, Rasal2, Rasd1, Rasgef1b, Rasgrp3, Rb1, Rbm33, Rbms1, Rbp7, Rcan1, Rcbtb2, Rcc2,
Rdh5, Reep6, Rfx7, RGD1559600, Rgs3, Rhbdd1, Rig1, Ripply1, Rmdn2, Rnasel, Rnd3, Rnf138, Rnf144a, Rnf152, Rnf170, Ro60, Rpl18a, Rpl4, Rsad2, RT1-T24-4, Rtp4, S1pr1, Sbspon, Sdsl, Sec11c,
Sec14l2, Sec22a, Selenow, Sema4g, Serpinb1a, Sez6, Sgk3, Sgpl1, Sgtb, Sh3gl3, Sh3glb1, Siah2, Sik2, Skil, Slain2, Slc10a2, Slc13a2, Slc13a3, Slc13a4, Slc16a12, Slc17a2, Slc22a23, Slc22a25, Slc22a7, Slc22a8,
Slc25a23, Slc25a28, Slc25a39, Slc25a51l1, Slc28a2, Slc2a5, Slc34a2, Slc39a4, Slc43a1, Slc50a1, Slc60a2a, Slc6a13, Slc9d1, Slco1a6, Slco1b2, Slfn3, Slpi, Smo, Smtn, Snrpa1, Snx10, Snx19, Socs2, Sorl1, Spc24,
Spin2b, Spin4, Sqle, Sri, Srsf1, Srsf2, Ssu72, Stac3, Steap3, Styxl1, Sub1, Sult1c2a, Sult1c3, Susd2, Tacc3, Taf11l1, Tapbp, Tardbp, Tatdn2, Tbc1d9, Tfrc, Thop1, Timm21, Tmcc1, Tmco6,
Tmem123, Tmem176a, Tmem176b, Tmem184c, Tmem203, Tmem218, Tmem41a, Tmem97, Tnfaip2, Tnfsf13, Tomm6, Topbp1, Tp53inp1, Tp53rka, Tpd52l2, Trappc10, Trim59, Trpm4, Tsc22d1, Ttc8, Tuba4a, Tubb4b, Tubb5, Tusc3, Ubac1,
Ubxn2a, Ugt2a1, Ugt2b1, Ugt2b34l1, Umps, Usp10, Usp18, Vps37b, Wee1, Wfdc1, Wfdc21, Wfdc6a, Wnk1, Xbp1, Xpo1, Xpo4, Xrcc1, Xrcc5, Yaf2, Yars2, Ybx3, Yipf2, Zfp292, Zfp455l1, Zfp513,
Zfp518a, Zfp593, Zfp62, Zfp84, Zfp955a, Zfp958l1, Zkscan1, Zmym4, Znrf2, Zscan5b
